AE-07-IZ32_1uM
Homo sapiens, Harmonizome dataset NIBR DRUG-seq U2OS MoA Box Gene Expression Profiles

Dose=1uM, 7-[3,5-difluoro-4-(morpholin-4-ylmethyl)phenyl]-N-[6-[(3S,5R)-3,5-dimethylpiperazin-1-yl]pyridin-3-yl]pyrrolo[2,3-d]pyrimidin-2-amine targeting JAK2 (Novartis, 57820201)

Link: https://pubchem.ncbi.nlm.nih.gov/compound/57820201
Set type: drug perturbation
Association: gene-drug perturbation associations by differential expression of gene following drug perturbation
Measurement: gene expression by RNA-seq

Increased expression (96):
- EIF4EBP1 (eukaryotic translation initiation factor 4E binding protein 1)
- RPL13A (ribosomal protein L13a)
- RPL28 (ribosomal protein L28)
- RACK1 (receptor for activated C kinase 1)
- RPS19 (ribosomal protein S19)
- RPL18A (ribosomal protein L18a)
- RPS5 (ribosomal protein S5)
- MRPL13 (mitochondrial ribosomal protein L13)
- SERF2 (small EDRK-rich factor 2)
- ATF4 (activating transcription factor 4)
- RPS18 (ribosomal protein S18)
- MZT2B (mitotic spindle organizing protein 2B)
- SLC1A5 (solute carrier family 1 member 5)
- RPL15 (ribosomal protein L15)
- RPL18 (ribosomal protein L18)
- RPL19 (ribosomal protein L19)
- RPL35 (ribosomal protein L35)
- RPL3 (ribosomal protein L3)
- HDAC5 (histone deacetylase 5)
- RPL10A (ribosomal protein L10a)
- RPLP1 (ribosomal protein lateral stalk subunit P1)
- FAU (FAU ubiquitin like and ribosomal protein S30 fusion)
- PHGDH (phosphoglycerate dehydrogenase)
- C12orf57 (chromosome 12 open reading frame 57)
- NUPR1 (nuclear protein 1, transcriptional regulator)
- ECI1 (enoyl-CoA delta isomerase 1)
- IL18 (interleukin 18)
- RPL36 (ribosomal protein L36)
- RPS9 (ribosomal protein S9)
- RPS10 (ribosomal protein S10)
- SLC3A2 (solute carrier family 3 member 2)
- KISS1 (KiSS-1 metastasis suppressor)
- RPLP2 (ribosomal protein lateral stalk subunit P2)
- RPL29 (ribosomal protein L29)
- BLVRB (biliverdin reductase B)
- RPL37 (ribosomal protein L37)
- TIMP1 (TIMP metallopeptidase inhibitor 1)
- TNFRSF12A (TNF receptor superfamily member 12A)
- GPX4 (glutathione peroxidase 4)
- C19orf33 (chromosome 19 open reading frame 33)
- RPL8 (ribosomal protein L8)
- ISLR (immunoglobulin superfamily containing leucine rich repeat)
- RPS2 (ribosomal protein S2)
- ITM2C (integral membrane protein 2C)
- RPS7 (ribosomal protein S7)
- SUN3 (Sad1 and UNC84 domain containing 3)
- FTL (ferritin light chain)
- PYCR1 (pyrroline-5-carboxylate reductase 1)
- RPS11 (ribosomal protein S11)
- RPL14 (ribosomal protein L14)
- NOP53 (NOP53 ribosome biogenesis factor)
- MCRIP1 (MAPK regulated corepressor interacting protein 1)
- RHOC (ras homolog family member C)
- SLC25A6 (solute carrier family 25 member 6)
- RPL38 (ribosomal protein L38)
- ABTB1 (ankyrin repeat and BTB domain containing 1)
- ITGB5 (integrin subunit beta 5)
- RPS15 (ribosomal protein S15)
- UBALD2 (UBA like domain containing 2)
- SLC48A1 (solute carrier family 48 member 1)
- MT2A (metallothionein 2A)
- EEF1D (eukaryotic translation elongation factor 1 delta)
- FTH1 (ferritin heavy chain 1)
- MZT2A (mitotic spindle organizing protein 2A)
- RPL23 (ribosomal protein L23)
- JDP2 (Jun dimerization protein 2)
- SQSTM1 (sequestosome 1)
- DDIT4 (DNA damage inducible transcript 4)
- INSL4 (insulin like 4)
- GRN (granulin precursor)
- RPL4 (ribosomal protein L4)
- PHC2 (polyhomeotic homolog 2)
- FUT1 (fucosyltransferase 1 (H blood group))
- TRAP1 (TNF receptor associated protein 1)
- C8orf33 (chromosome 8 open reading frame 33)
- COPE (coat protein complex I subunit epsilon)
- FAAP20 (FA core complex associated protein 20)
- HMGA1 (high mobility group AT-hook 1)
- SCARA3 (scavenger receptor class A member 3)
- ETHE1 (ETHE1 persulfide dioxygenase)
- ABHD4 (abhydrolase domain containing 4, N-acyl phospholipase B)
- GSTP1 (glutathione S-transferase pi 1)
- MAP2K3 (mitogen-activated protein kinase kinase 3)
- SMIM29 (small integral membrane protein 29)
- RPS16 (ribosomal protein S16)
- TRIB3 (tribbles pseudokinase 3)
- UBXN1 (UBX domain protein 1)
- PSMG3 (proteasome assembly chaperone 3)
- ASS1 (argininosuccinate synthase 1)
- RPL7A (ribosomal protein L7a)
- CD63 (CD63 molecule)
- EIF1 (eukaryotic translation initiation factor 1)
- CHAC1 (ChaC glutathione specific gamma-glutamylcyclotransferase 1)
- GUK1 (guanylate kinase 1)
- RPLP0 (ribosomal protein lateral stalk subunit P0)
- ITGA3 (integrin subunit alpha 3)

Decreased expression (77):
JPT1, TUBB, TPM1, RBM3, PGK1, HNRNPA2B1, TPI1, LDHA, RRM2, DHRS2, GLS2, REXO2, ERH, AURKB, KRT75, XPO1, SDF2L1, CALB2, RAN, DNAJC5, TFDP1, BIRC5, FEN1, NDUFAF8, ELAVL1,
TMSB4X, CCT7, MTHFD1, PSMD2, TUBB4B, COTL1, NEFL, ATAD5, PFDN1, LOC112694756, FDFT1, EDN2, CRELD2, MED16, NFKBIA, UQCRFS1, DEF8, DCBLD2, CYCS, SEPTIN2, EID2B, EBNA1BP2, USP39, EDARADD, ENO1,
KIF23, ANXA2, VDAC1, UBE2C, SCD, DENR, PHLDB2, MORF4L2, PBK, FSTL1, ARHGEF39, CRABP2, PSMD8, GRB2, PPP1CC, TUBB6, CA12, HNRNPAB, CDKN3, PDIA6, MLH3, PAICS, HNRNPDL, ECHS1, MSMO1,
CSE1L, CCT6A
